Set: PIK3AP1
Species: Homo sapiens
Database: Harmonizome dataset LINCS L1000 CMAP CRISPR Knockout Consensus Signatures
Description: phosphoinositide-3-kinase adaptor protein 1.  (NCBI Entrez Gene Database, 118788)
Link: https://ncbi.nlm.nih.gov/gene/118788
Set type: gene perturbation
Association: gene-gene associations by differential expression of gene A following perturbation of gene B
Measurement: gene expression by L1000 assay

Increased expression (250):
PRDX2 GNAS CXCL14 CLCA1 CHP1 IKBKE CDCA4 FGL2 SLC26A3 KRT20 UGT2B17 OLFM4 FCGBP STK10 CEACAM7 THBS1 GPM6B LYZ ZG16 PRKAR2B EIF2S3 CA2 MUC2 PBX3 MTF2
CHGB DHFR FABP1 IFITM1 SPINK4 SPINK1 MS4A12 PPA1 RASA4 UGT2B15 ADH1C PTPRN2 C2CD5 REG3A IL32 CEACAM5 PDIA3 PCLAF SERPINF1 HNRNPAB MAPRE2 GCG GSTT1 GPA33 SRSF1
ZNF160 IKZF1 CILP CHP2 TOX3 HELLS CD3E PRR11 LMNB1 SDC2 EPB41L4B S100A14 SH3BGRL3 PLA2G2A ASS1 HMGCS1 GNAQ ATP8B1 TFF3 MAB21L2 USP7 CTSK PHACTR2 NUSAP1 MT1E
MMP9 ZNF44 ENO2 TNC LARS1 CDH1 ADAMDEC1 ASAP1 AQP8 PXDN EPB41L3 AHCYL2 HSD17B2 FAR2 HPRT1 FAM120A CRABP1 CNTN1 ZNF721 ARHGEF40 SORL1 CLTB MLXIP MTARC1 AKR7A3
PLEKHJ1 NEAT1 LEFTY1 GAS7 CX3CR1 L1TD1 OAT TMEM158 RET NXPE4 ADORA2B LGALS3BP CD36 PIGR CXCL12 SPINK5 GREM1 ATP10B ATP6V1B2 CCP110 PLN IFITM3 UNG CORO2B CKS2
AGR2 DPYD QKI MXRA5 MCAM RBM3 CNTNAP2 RAB4A TAOK1 GUCA2A NPIPB3 NANOG LOXL1 CXADR DNAJC15 KPNA2 PRSS3 CCDC47 TCF7 ADH1B PCNA C3 KCNJ2 GDE1 SLC16A1
MARCKS EPHB2 IFFO1 TFCP2L1 KCTD12 H2AX FERMT1 LEF1 FYB1 EI24 RHOBTB3 ECPAS DUT SRPRA ADAT1 ISOC1 ZWILCH SULT1B1 EFHD2 NPTN INSM1 FGFBP1 TMEM164 NETO2 SLC4A4
SERPINA1 ARHGAP32 DHDDS GGH AP1S2 SFRP1 TFDP1 BZW2 MIR22HG CDKN1B GOLM1 HNRNPK ACTB MCM4 SV2C FABP7 CENPE FST CPVL HSPA8 RGS5 REG1A SCAMP1 HMGB3 GAL
DSE UBE3C FSTL1 MARCHF3 NR3C2 PADI2 SNRK CTNNAL1 MEN1 CA4 GZMK ABCA8 XPO7 DIP2A TOB1 PDE3B MAGT1 UBE2G2 PRKAR2A TRIM14 RPL36 MAN2A1 RTN1 TYMS RUFY3
GINS1 TUBB4B CARD8 GTF2H2B MCL1 DEFA5 CDO1 NELL2 RCAN2 CCL19 RAB11A FABP5 KIF18B KRT1 SORBS1 TYRP1 ATP2A3 CES3 HSD11B2 SYBU SLC12A2 ASPN DICER1 IL13RA2 CHEK1

Decreased expression (249):
AKR1C3, KYNU, SLPI, WNT5A, AMIGO2, POLDIP2, FOLR1, TNNT1, MAGEA3, CAV2, TPD52L1, AMDHD2, AKR1C2, AKR1C1, MET, CRIP1, NR0B1, PPP1R3C, MSMB, SLC7A11, ALOX5, ALDH3A1, SCGB1D2, AZGP1, NNMT,
PFKFB3, UPK1B, NAV3, HTATIP2, STC2, OXTR, KLK11, ABHD4, IRS1, NUPR1, CSGALNACT1, TACSTD2, UCHL1, DEPTOR, TM4SF1, IL1R1, TGM2, HSPB8, LBH, MEF2C, MALL, GNG11, KRT15, RRAS2, NQO1,
LTBP2, GRB14, KRT7, CHAC1, TFPI, SLC1A1, SRGN, LYPD1, PENK, H2AC6, SULT1C2, EPHX1, IGFBP2, P3H2, PLAAT3, MNAT1, ATF3, HMOX1, YPEL5, PTP4A3, JUP, CASP10, CYP4B1, CD55, MSLN,
ALCAM, LIMCH1, CLU, EFNA1, CKM, MAGEB2, RAMP1, PDZK1, WIF1, APOD, CRISP3, ELF3, SLC38A1, NRCAM, PRSS21, ARMCX6, FGG, CRYM, PFKP, PRAME, CBS, RPS6KA2, RGCC, ARHGEF3, MAGEA12,
TNNC1, SOX17, PIR, MYRF, ARHGAP29, ARID4A, TSPAN7, GSTP1, DDAH2, TPM2, TBC1D9, TALDO1, FRMD4B, SLC48A1, TNNC2, PLXNB2, PIK3CA, ST18, PLAAT1, CLDN10, PERP, MYL2, COMMD3, TNNI1, PLCB1,
H2BC12, GADD45A, IFT20, ZDHHC11, TRIB3, SMYD3, MLF1, CAV1, TRIM13, PTN, SLN, ANXA4, DDIT4, SERPINE2, GPRC5B, MFAP3L, BCL2L1, FGGY, NT5E, PRKD1, MYOF, CYP4F11, SLC14A1, FXYD2, VEGFC,
TRIM16, GRB7, FLRT2, MYL1, CYBA, IL15, DIRAS3, CD69, CRIPT, APOBEC3G, EPS8L2, UXT, KRT17, TSC22D1, MAL, STEAP1, VTCN1, CELSR1, CD38, HOPX, KLK10, UBE2L6, MUC16, AADAC, ANTXR1,
BHLHE41, SNCA, DEFB1, PPP1R15A, VNN1, SIGIRR, BNIP3, SLC16A4, H1-2, BBOX1, INHBE, GPR17, TTN, KLHL41, SCRG1, PCLO, ABCC2, LHFPL2, SMPX, KCNN3, ATXN10, HEY1, LRP2, TDO2, UST,
CRIP2, PLA1A, HBB, ATF4, MYL11, DNAJB4, SLC7A5, ASNS, NPAS2, KCNJ16, CDR2L, SCEL, ABHD6, MYH2, KCNG1, HSPB1, CLDN5, MMP7, CALCOCO2, TNNI2, HS3ST1, LRP4, GSDME, PKP4, ATP6V1B1,
BAMBI, ZNRD2, ANKRD6, SYT17, KANK3, ABCC1, SPAG7, BTG1, TMEM14A, ZBED2, RHOD, CES1, KRT18, KLK2, PODXL, MKLN1, TM4SF20, ADIRF, H2BC5, SERPINB6, NECTIN3, ZDHHC14, MORC4, ADGRG2
